Gene set: 28d GMC
Species: Rattus norvegicus
Database: Enrichr library TG GATES 2020
Set type: genes differentially expressed in rat or human cells and tissues after a compound
Resource: https://toxico.nibiohn.go.jp/english/

Genes (255):
Smtn, S1pr2, Nmrk1, Tkfc, Msmo1, Cdt1, Ctss, Clec1b, Dipk1a, Gcnt2, Hes1, Cdkn1a, Cry1, Pklr, Smagp, Srgap2, Serpina7, Elovl5, Nfkbiz, St8sia1, Sgk1, Zfp68, RT1-CE5, Ablim3, Adora1,
Bkgd, Tmcc3, Acaca, P2ry2, Cav2, Fgl1, Sdf2l1, Tiparp, Elovl6, Slc16a10, Sat2, Tnfaip3, Apoa4, Rapgef5, Ptprs, Fabp5, Mast2, Trim47, Eml1, Nanp, Icam1, Il6r, Plin3, Igfbp1, Acer2,
Crnkl1, Phlda3, Uqcc6, Dusp1, Lurap1l, Mt2, C5h1orf50, Zfp420, Raph1, Tspyl4, Gas5, Ndst1, Slc9a6, Bbs2, Rasgrp2, Limk2, Sertad3, Gja4, Rnd2, Socs5, Rtp3, LOC102553917, Per2, Usp46, Rchy1,
Ldlr, Cebpd, Gadd45b, Cpt1a, Rbms1, Atp8a1, Zfp90, LOC102554796, Retreg1, Tob2, Oasl2, Irf7, Scd, Cyp7b1, Znf780b, Pogz, Pdk1, Osbpl11, Fkbp5, Alas2, Rsrp1, Ifit3, Mfsd2a, Cacna1f, Cul5,
Il1r1, Lrp3, Nr0b2, Slc25a44, Me1, Herc3, Fem1c, Mkrn1, Ucma, Zfp317, Sox6, Zfp618, Slc10a2, Smad1, Nr1d1, Klf9, Tsc22d3, Adipor2, Otub2, Wfdc2, H6pd, Bhlhe40, Pkdcc, Hhex, Pcsk9,
Ip6k2, Nr1i3, Kif13a, Slc25a25, Onecut1, Tom1l2, Dact1, Slc2a5, Klf13, Epha3, Rcan1, Rapgef4, Sult4a1, Thoc5, Ddit4, Gcnt4, Zfp367, Zfp354a, Osbpl3, Hspa4l, Ddx60, Rgs3, Plscr1, Sult2b1, Thbd,
Ssx2ip, Arl11, Fam204a, Prkci, Foxa2, Rnd3, Mid1ip1, Pnpla3, Plk2, Gramd4, Pdk4, Rin2, Kctd9, Zdhhc2, Pla2g12a, Itgae, Ubash3b, Cd63, Hes6, Lysmd2, Oas1a, Nedd9, Dock6, Ninj2, Cndp1,
Pla1a, Plin2, Sall1, Id3, Thumpd1, Ddx17, Thrsp, Pxmp4, Mlh1, Dnajb5, RGD1559600, Gpsm2, Exosc3, Plpp4, Olr59, Ugt2b, Acly, Irf2bp2, Adora2b, Slc44a4, Vsig10, Mpzl2, LOC102554026, Enc1, Herpud1,
Ier5, LOC102552369, Dmac2l, Sri, Tjp3, Abcb1a, Aqp11, Fasn, Acsm3, Arl4a, Cdc25b, Slc13a3, Proser2, Plxna2, Sult1c2a, Mx1, Rhpn2, Fmo1, Aldh1b1, Rab30, Lpin1, Cyp8b1, Rasgef1b, ZFP750, Polg2,
Per1, Pmepa1, Hmgcr, Spring1, Gpam, Sox7, Cd200r1l, Znrf3, Rpa1, Nfkbia, Acacb, Klf15, Acvr1, Phldb2, Ccnf, Pim3, Stard5, Secisbp2l, LOC102549726, Prcp, Cish, Synpo, Stbd1, Zswim6, Rnf19a,
Pltp, Ube4a, Jun, Tbx3, Ripk4
